K562 LAPATINIB 100NM 24H
Homo sapiens, Enrichr library Sciplex Drug Perturbation Signatures 2025

Set type: genes differentially expressed after treatment with a drug or compound
Resource: https://jaspar.elixir.no/

Up-regulated or higher (498):
ABCC1 ABHD12 ABHD18 ABHD2 ABO ACTR2 ACTR3C ACVR2B ADAMTS6 ADD2 ADGRB3 ADGRE5 ADH5 ADPGK AGAP1 AGAP3 AHI1 AIG1 AK2 AK4 AK8 ALKBH5 ANAPC1 ANGPT1 ANK1
ANKFY1 ANKIB1 ANKRD11 ANKS1A ANKS6 APBA2 AQR ARHGAP12 ARHGAP17 ARHGAP5 ARHGEF11 ARID1A ARID2 ARID3A ARK2N ASAP3 ASL ASXL1 ASXL2 ATG7 ATP2B1 ATP6V0A1 ATXN2 AURKA B3GALNT2
BABAM2 BACH2 BANP BCL6 BICC1 BICD1 BID BIRC6 BMP2K BRWD3 BTRC BUB1 C2CD2 CAMKMT CAP1 CARS2 CASS4 CCDC6 CCM2 CCNL1 CCNY CD53 CDC14A CDC27 CDK4
CEACAM6 CELF1 CEP164 CEP170 CEP290 CHCHD3 CHD7 CHD9 CHORDC1 CLASP1 CLTC CMC4 CMSS1 CNNM2 CNST COG2 COG4 COG5 COLGALT1 COMMD1 COMT COP1 CPEB3 CREB3L1 CREB3L2
CRKL CRLF3 CSPP1 CUL1 CUX1 DCAF10 DCAF11 DCAF7 DCTN2 DDX51 DDX6 DENND4A DGCR8 DGKD DHX32 DHX57 DLGAP3 DNAAF9 DNAJC11 DNAJC2 DNPEP DOCK11 DOCK9 DPF2 DYM
DYNC1LI2 EHBP1 ELAPOR2 ELF2 ELK4 ELOF1 EML4 EMSY EPAS1 ERC1 EXPH5 FAM107B FAM13A FAM193B FAM222B FANCA FBXL13 FBXL17 FBXL18 FBXW7 FKBP15 FLOT2 FNBP4 FOXP1 FRYL
FYB1 G3BP2 GALM GAS2 GATAD2B GCNT2 GDA GDPD1 GFPT1 GGA2 GIGYF2 GIT2 GNE GOLGA4 GOLT1A GPC5 GSE1 GSTCD GTF2I HACD3 HAT1 HDAC1 HECTD1 HM13 HMBS
HNRNPF HNRNPM HS3ST3A1 HSCB IARS1 IBTK IDH1 IGF2BP3 IL16 IL23R IL6ST INTS4 IPO9 ITFG1 ITGB5 JMJD1C KANSL1 KCMF1 KDELR1 KDELR2 KDM5A KIAA0232 KIAA1328 KIAA1958 KIF13A
KIF13B KIF1B KIF21A KPNA6 KYAT1 LARP4 LARS2 LASP1 LATS1 LIMD1 LIN9 LMAN1 LMNA LPP LRP6 LRRC8B LSM12 LTBP4 MACO1 MAN1A1 MAP2K7 MAP4 MAP4K3 MAP4K4 MAPKAPK2
MCPH1 MEF2C MFGE8 MIGA1 MLH1 MPZL1 MRPL19 MRPL40 MRPL47 MRTFA MSI2 MTF2 MUSK MYO18B MYO9B NAE1 NCAPD3 NCOA6 NCOA7 NCOR2 NECTIN2 NETO2 NF1 NFAT5 NFIA
NIPBL NKTR NPEPPS NPLOC4 NR6A1 NT5C2 NT5C3A NUCB1 NUP62 OLA1 ORAI2 OXCT1 OXNAD1 P2RX1 PALS2 PDE4D PDHX PDIA5 PDPK1 PDS5A PFKL PHF21A PHF3 PHYKPL PI4KA
PIAS1 PIEZO1 PIGN PKM PKN2 PLCL1 PLD3 PLEC PLEKHA2 PLEKHA5 PMEPA1 PMS1 POLE POLG2 POLR2D PPIG PPP1R13L PRELID2 PRKAR2A PRKCA PRKCB PRP4K PRPF38B PRR16 PRRC2C
PSMA1 PSMD1 PSMD12 PSME3IP1 PSMF1 PSPC1 PTPN1 PTPN11 PUM2 PURA PXK PYGL QPRT QRSL1 RAB10 RAB11A RAB3GAP2 RABGAP1L RACK1 RAI1 RALGAPB RANBP2 RAP1B RAPGEF1 RAPGEF2
RARS2 RASSF3 RBFOX2 RBM19 RBMX RC3H1 RC3H2 RCC1 RERE RESF1 RIOK3 RLF RMDN3 RNF138 RNF216 RPL36A RPL5 RPL7L1 RPN1 RPS25 RPS6KA3 RPS6KC1 RRP1B RRP7A RSBN1
RSRC1 RSRP1 S100PBP SAFB SBF2 SDHB SEC31A SENP5 SEPTIN7 SERBP1 SERTAD2 SESN2 SETD3 SF3B1 SF3B3 SGMS1 SH3GL1 SIL1 SIMC1 SIPA1L3 SIRAL2 SKIC3 SLC25A12 SLC25A2 SLC30A5
SLC30A9 SLC35D1 SLC35E1 SLC5A3 SMC6 SMG7 SMYD3 SND1 SNX27 SNX29 SNX4 SNX6 SORBS1 SOX5 SP4 SPATS2 SPIRE1 SPTLC2 SQSTM1 SRGAP1 SRPK2 SRSF4 STAU1 STIP1 STK38
STK40 STON2 STX3 STXBP5 SYAP1 TAC4 TACC1 TAF13 TARS1 TASOR2 TATDN3 TBC1D22A TBC1D5 TBK1 TCERG1 TCF12 TCF7L2 TCP11L2 TEC TESMIN TET1 TFAM TGFB1 THRB TM2D1
TM9SF3 TMCO1 TMEM120B TMEM131L TMEM165 TMEM267 TMEM273 TMEM41B TMEM63B TNRC18 TNRC6A TNRC6B TNRC6C TPCN1 TRA2A TRAK1 TRAP1 TRIM33 TRIM56 TRNAU1AP TSEN2 TTC28 TXNRD1 TYK2 UBAP2
UBE2B UBE2D2 UBE2O UBE4B UBQLN1 UBXN7 UQCRC2 USO1 USP14 USP33 USP47 USP53 USP54 UVRAG VCP VPS35 VPS53 VPS8 VWDE WAPL WASF1 WASF2 WASL WDR33 WDR4
WDR59 WDR62 WDR70 XPO4 XPO6 YIF1B YTHDF2 ZBTB20 ZBTB37 ZCCHC17 ZCCHC7 ZMIZ1 ZMYM4 ZNF106 ZNF124 ZNF280B ZNF445 ZNF609 ZNF638 ZNF654 ZNF791 ZNRF1 ZZZ3

Down-regulated or lower (498):
FAM178B, MBNL1, EXOC4, UBN2, ARHGAP24, PPFIA1, RPL35A, NPAT, ASCC3, PRPF6, RPS16, UGGT2, G3BP1, NMNAT3, ATG5, UBR4, MVD, MRPS25, GFM1, PLCB1, HIBADH, TRIM24, SCAND3, MTHFR, SH2B3,
PCM1, HSPB1, NR3C1, CHD4, POLA1, CPSF1, HNRNPU, TAF15, SLC16A1, CSNK2A2, LETMD1, RPS21, NDUFB7, GK5, CLIC4, PTK2B, NUP214, SEC24B, SMG6, WDR82, TTC7B, ASPM, CENPF, PTPRA, ZMYND11,
DDX46, RBM3, PSMD11, NCBP1, PDIA3, ZFR, ARHGAP6, SMC1A, KLHDC10, NUFIP2, RDX, SUMF2, TJP2, GTSE1, CHML, HAUS6, ESR1, CTSD, USP32, YEATS2, PRKRIP1, CTNNA1, CBFA2T3, OGA, CAVIN1,
FER, RNF168, PACSIN2, ARHGEF12, ELOVL5, MICU1, EIF4G3, ENKUR, PSMB1, ARID1B, PTGER3, MMS22L, GAPDH, FANCI, TUBB, ACOT7, QKI, FZR1, NUCKS1, ST3GAL3, DLG1, TMBIM6, PSMD2, STRBP, ST13,
XRCC4, MECP2, PTGFRN, PARK7, RPL13A, NCOA2, PTPRS, BCAS3, PPP1R21, DAND5, RPL31, RPLP0, BIN3, HBE1, TOP2A, SLC20A2, CD63, CPED1, MYO3B, CENPC, CCNI, IPO7, TRAPPC10, PCNT, KCTD20,
SLC25A21, SPIDR, RAD51B, RUNX1, ITGB1, GBE1, TAPBP, RNGTT, EIF3I, MARK3, KIF4A, ZCCHC10, NUP205, RAN, PTTG1IP, RBM4, ETV6, RB1CC1, NAP1L4, ADAMTS3, LARP1, REST, RPL12, RPL15, AP2B1,
ZCCHC14, ST6GAL1, ARFGEF2, LPCAT3, REDIC1, UBE2K, TIAM2, HSPA5, RRM1, TMEM230, RNF169, RPL30, EIF2S3, PLIN3, CDK5RAP2, ARL15, WDPCP, RELN, ATG10, UGGT1, VPS13B, MOB1B, SETD5, KIF18B, RPL6,
DCUN1D2, PRKAA1, PARN, LARP4B, EGLN1, ACSS2, SMYD2, HSPG2, GATD1, RBM33, CHLSN, DYNC1H1, SMURF1, CCDC18, SOS1, NBEAL1, KNOP1, NLRP1, RPS3, WARS1, RAI14, DHX34, TXNIP, HSDL2, PHKB,
SLC31A1, UBC, VARS1, UCHL5, BCOR, USP9X, DNAJC1, MIB1, MRPL13, TPR, ATP6V1F, MTA3, CALU, TNFRSF10A, DHCR7, USP48, DIAPH3, SLA2, GOLPH3, MPHOSPH9, POM121C, CDKAL1, APRT, STAG2, DSG2,
ARHGAP18, ACTN4, ERCC6L2, ATAD5, ACSM3, MTOR, FHIT, QSER1, OGDH, SPTB, MED12, PPIB, RPS18, PRRC2A, CEP85L, SLC4A2, FOXK1, COMMD10, GRK3, CCSER2, VPS72, PLA2G12A, MCM6, SRBD1, KIF14,
DHDDS, LCORL, ABL2, RPS20, STAU2, LIMA1, ZFAND3, AGPAT3, MELK, PHIP, FNIP2, CLSPN, KIAA0319L, TMEM116, IGF2BP2, PPM1H, TTLL12, RALGAPA1, SCFD2, SYTL2, ENO1, HEATR1, TUBD1, PIK3CB, PRDX5,
NOL4L, HECTD4, CENPE, CERS6, COASY, RPS6, TAF1, CEP152, RTF1, ATP11B, TBL1X, TRIM44, RNF115, SRRM2, UQCRH, CENPK, AGPS, RPS6KA5, KLHL22, ADNP, TNKS, NVL, PSME4, SCD, UBA2,
CCDC57, ADGRV1, MRPS27, PIF1, TTC27, BAG6, FANCD2, SORCS1, CEP295, VEPH1, FDPS, RPS8, CUL4B, DDOST, WNK1, MYB, N4BP2L2, PBRM1, NDC80, FAF1, SFPQ, MLEC, ANTXR2, NEDD4, IGF2BP1,
NHP2, COPE, ABL1, HSP90AA1, SLC35D4, CHD1, CDC16, ZFPM2, PUM1, DIDO1, ZMYND8, SPAG9, SUPT6H, NDUFAF2, P4HB, HSP90B1, KIF20B, FAM193A, SERF2, NCOA3, PABPC1, CARS1, ANO10, RHOH, GEMIN5,
NCAPD2, ATP7B, NUDC, CDK12, TM9SF4, PPM1F, CDIN1, TBC1D23, COX6B1, RPS24, SYNRG, PICALM, TMEM209, RFC3, VCPIP1, GDI2, EIF2B3, POTEF, MEIS2, MTHFD1L, PSMD14, NLK, H2AC6, DMD, RPS5,
PARD3B, ZNF431, ZNF644, GNB1, HLCS, UBE3A, XPO1, CFLAR, CDCA2, DYRK1A, RPS4X, CNOT1, YARS1, ESYT2, STAT3, SQLE, FRRS1, IQGAP1, ASF1B, CDC45, MYCBP2, PAPSS1, MOCOS, RHOBTB3, OSBPL8,
HNRNPH1, MLXIP, STAT5A, ATP1A4, NUSAP1, HPRT1, AP2A1, IKZF1, HSPD1, LNPK, NAP1L1, KHDRBS1, KYNU, PCMTD1, RNF217, MLLT10, FNDC3A, TPX2, ZC3H3, PDPR, MOB3B, STYX, FAM20B, PUS7, SBNO1,
RPL7A, SMC5, TP53BP2, MYO1D, MCCC1, PIK3CA, DSTYK, CDR2, TALDO1, FTL, EYS, GPATCH8, KHSRP, RAB27B, TICRR, CNKSR3, SFTPA2, SNRPD2, GTF2IRD1, HBG2, NIBAN1, FLNA, TFCP2, SLTM, TNIK,
GAPVD1, MACC1, HERC2, STARD3, WSB1, HSP90AB1, ADAM17, MSN, SPPL2A, PRR14L, RPF2, LBR, HDLBP, KRT18, HNRNPUL1, GMPR, DCP2, DIAPH1, CCDC88A, ASAH1, HIC2, KMT2C, TYW1, LOC112694756, RSL24D1,
PCSK7, BAZ1A, HPCAL1, SSBP2, USP34, SUPT3H, SET, KMT5B, DHX15, HMGCS1, FNDC3B, XXYLT1, YWHAB, SLC39A6, RHEB, MDM2, EVL, YDJC, NDUFA10, KNL1, PRKDC, PLOD3, DNMT1
